Gene list: Pirarubicin
Species: Homo sapiens
Database: Enrichr library LINCS L1000 Chem Pert Consensus Sigs
Set type: genes differentially expressed after treatment with a drug or compound
Resource: https://maayanlab.cloud/sigcom-lincs/#/Download

Up-regulated or higher (243):
PCNA, LRPAP1, ATP10B, DDX3Y, POMGNT1, EGFL6, NMB, PLPP1, CYP26B1, CCL5, RAB11FIP1, TUBB6, RARRES2, CCL4, SLC5A6, AMACR, TMPRSS2, MSMB, SH3YL1, CYCS, TMSB15A, PSMB9, COL7A1, ACP6, RAMP1,
DEGS1, IFI6, DUSP6, GPX7, HLA-C, GALNS, TYMS, SFRP4, EMP3, PEG3, ALDH1A3, ATF5, TXN, DTL, NETO2, IFI27, SLC6A8, BTG2, CEMIP2, PLS3, KRT6A, PVALB, AKAP8, KCNJ2, NBL1,
SLC39A6, TGFA, LOXL2, PDE10A, DACH1, SDC2, PLAU, TSPAN8, PERP, CDH17, ECM1, PLA1A, NFE2L3, S100A10, ANXA2, EIF1AY, NFATC3, KCTD5, PLAC8, REG1A, FUCA1, MICAL1, GZMA, HPSE, GRN,
DPH2, LGALS3, ARHGEF40, CLU, RRM2, GALNT12, PTCH1, GADD45A, CCND2, KRT13, RNF144A, IFITM1, TM7SF2, GNAS, CTSL, CKB, USP9Y, IL27RA, ABCB6, S100A8, IRF8, GOLM1, PHTF1, SLC16A1, WSB2,
MAGEH1, POLR2L, MMP12, TAP1, ATP5F1E, PPP2R3C, HSPB8, CXCL11, SCPEP1, ARG2, KLK3, GDE1, GYG2, KRT18, ATP8B4, OSTM1, IL2RB, PGRMC1, HACD1, FZD6, CRYBG1, EGR2, LAMP5, RETSAT, RCBTB2,
LITAF, AGR2, HLA-A, ACAD8, CEACAM7, REG1B, SNX10, NID2, HLA-B, ALDH5A1, ANGPTL2, MICALL1, CYP4B1, STK39, CXCL13, CST3, RPS4Y1, COL5A2, PNP, SESN1, LIG1, RAB38, ATP1B3, REG3A, RSAD2,
GADD45B, ODC1, HBB, IFITM2, PPP1R2, CAPN2, MMP10, RXYLT1, PDGFRL, PIN1, S100A7, GNG10, HLA-DQA1, ALDH7A1, SPON2, DECR1, CTSC, PRPS2, SLC16A6, TIGAR, TTC39A, TXNIP, TRIM22, PTGER3, PRR7,
GPR18, ASPN, FABP5, CCN1, ATF3, CXCL10, MMP9, ISG15, KLK2, PLAT, COL11A1, GSTM3, DBI, CLIC1, BANK1, CTSV, IFITM3, S100A11, POLR2K, PAGE4, RHCG, TRIB2, PHLDA2, CTSK, PDZD2,
FKBP10, NEU1, EGR1, CLEC2B, MAB21L2, HLA-F, SCG2, CES2, INPP1, MAOA, GABRE, NENF, MCAM, PMAIP1, S100A9, DRAP1, CCDC92, NOTCH1, PSMB10, PSMB8, GZMB, GPX3, KDM5D, BTG3, GSTT1,
CYP1A1, BLNK, CD9, GPC1, CADM1, PLBD1, CD320, MAF, ACLY, IGF1, SPARCL1, S100A2, ACKR3, TSPAN4, MYCBP, TCEAL1, NEFH, TKTL1

Down-regulated or lower (245):
KIF1B, SETD5, CXCL12, ZDHHC6, VCAM1, ATXN7L3B, LTBP2, CA2, RASL10A, AMDHD2, ABL1, BAZ2B, AKR1C3, TBCD, JMJD6, WAC, GSTA1, SERTAD2, NOTCH2NLA, USP7, SORL1, ARG1, PHF3, C4BPA, SORBS2,
WDFY3, MARCKS, AUTS2, NFIL3, DDIT4, POU2AF1, SLC38A2, ALDH8A1, TLE1, SEC14L1, ENPP2, HNRNPA1, WEE1, FOLR1, LPP, EGFR, SPEN, NEDD9, PANK3, MSX1, WNT5A, ZHX2, ALOX5, GALNT6, ARID4B,
RREB1, ADD3, IER3, USP22, ARHGAP12, CNOT2, MYC, HERPUD1, PODXL, RNF111, TACSTD2, SCG5, MAP1A, CSRP1, RFTN1, SERPINA3, TOX, TASOR2, CNOT4, NDEL1, PLK1, AKR1B10, FAM107A, DNAJB1, MID1IP1,
UGT2B28, SLPI, DYRK1A, LTF, SAV1, SLC7A11, TIPARP, TFPI, SLC7A1, ELMO1, DNAJA3, KLF6, EMP2, DLGAP5, CDH2, C3, FEZ1, F5, PSAT1, CBS, PLCB1, CX3CR1, RLF, CRK, ITGBL1,
MMP7, KHDRBS3, SERPINA1, CLINT1, CX3CL1, TXNRD1, CHI3L1, FUT8, ANKRD27, FTO, CP, LUM, SNX5, HP, FXYD5, WIPF2, CALB1, EFEMP1, DAPK1, CLIC4, MTUS1, HELZ, STC2, NECTIN3, ASNS,
NFKBIA, TCF12, KLF7, FBLN5, HAS2, MYO10, FOXK2, BBOX1, PON3, BEX1, KIF14, PIAS1, UBR4, TIMM9, LSM8, NCALD, SNX11, SERPINA5, KRT7, RAPGEF5, RRS1, MRPL12, STX1A, ARMCX3, ANK2,
CFI, PRPSAP1, DOCK4, MKI67, HMGA1, MZB1, CFH, ESR1, TNFRSF11B, MSMO1, PLSCR4, NRN1, ALOX5AP, GRB10, WFDC2, TPD52L1, CHD1, PYCR1, FXR1, DEPP1, EXT1, AKAP12, NR3C1, ADGRG6, PLCXD1,
RGS4, NAV3, GRAMD2B, COBL, CDCA4, PHF20, UBE2I, PLPP3, FOXO3, BAG5, ADH1B, SMAD1, CDK7, OXTR, DCPH1, FOXD1, SEC24B, AQP1, FCGBP, ARHGDIA, LTBP1, HPGD, CCNA2, RRP1B, CPS1,
FOXJ3, CCNF, SCRG1, MYH10, CHAC1, CDR2, FAM117A, ITGB4, ARMCX6, NTRK2, MNAT1, PTX3, ARHGEF3, RHOG, PIP4K2A, ABCA8, NME4, AKR1C2, LMO2, GABRP, EZR, MRTFB, GATM, AGT, DKK1,
NRIP1, NNMT, TIMP3, CEBPG, FOXG1, NET1, SASH1, MAST4, CDK14, ADAMTS1, MT3, DPYD, FAXDC2, CYBA, NCOA3, LPAR1, NPC1, PUM1, JCHAIN, SETD2
